Organism: Mus musculus
Source: KEA3, kinase perturbations GEO library
Content: genes that change after a single kinase is perturbed (GEO study)

Genes (371):
Clmb, Stmp1, Bltp2, Rtraf, Abca1, Abcd2, Acaa2, Acadm, Acsl1, Acta2, Add1, Adipor2, Ak2, Akirin2, Aldh2, Angptl2, Angptl4, Aoc3, Ap1m1, Apcdd1, Aplp2, Apoc1, Apoe, App, Arl2bp,
Arpc1b, Art3, Arxes2, Asns, Atp1b3, Atp2a1, Atp5f1e, Atp5if1, Atp5pf, Atp5po, Atp6v1d, Atp6v1g1, Atxn10, AW112010, AW549877, B2m, BC004004, Bckdhb, Bcl6, Bgn, Bnip3l, Bud31, Tmem250, Steep1, C4a,
H2-T11-ps, Cavin1, Cavin3, Ccnl2, Cct4, Cd14, Cd164, Cd1d1, Cd1d2, Cd59a, Cd68, Cdo1, Ces1d, Chchd10, Chchd3, Chd4, Cidec, Clic4, Cmbl, Coa3, Col3a1, Col4a1, Col4a2, Col5a2, Col6a1,
Col6a2, Copa, Copb2, Cops9, Cox6a1, Cox6c, Cox7a1, Cox7a2, Cox7b, Cpne3, Cpsf3, Cpt1a, Crip1, Cript, Crtap, Cs, Csad, Csde1, Ctla2a, Ctsl, Cycs, Cyp2e1, Cyp4b1, Dcn, Ddt,
Ddx17, Dennd5a, Dhrs7, Dhrs7b, Dld, Dnaja3, Dnm1, Dock9, Dpep1, Dscaml1, Dstn, Dynlrb1, Ech1, Eci2, Egln1, Eid1, Eif2s3x, Eif4a1, Eif4a2, Emp1, Eng, Enpep, Ephx2, Erdr1x, Etfb,
Etfdh, Evi2a, Ewsr1, Fabp3, Fabp4, Fah, Fbn1, Fcf1, Fkbp9, Fmo1, Fn1, Fndc1, Fnta, Folr2, Fyttd1, Gabarapl1, Gbp7, Gdpd3, Ginm1, Glmp, Glrx3, Glud1, Gm10221, Taf9-ps, GM19491,
Gm3724, Ncoa4-ps, Gnai1, Gnas, Gng5, Gns, Gpx4, Grn, Gsk3a, Gstm1, H1f0, H19, H2-Aa, H2-Ab1, H2-Q7, H2az1, H2bc4, Hadh, Hadhb, Hdhd2, Hdlbp, Hibadh, Hif1a, Higd2a, H3c14,
Hmgcl, Hmgn1, Hsd17b11, Hsdl2, Hspd1, Id3, Idh3a, Idh3g, Ifi27, Ifi27l2a, Ift88, Igsf10, Il10rb, Isca1, Islr, Isoc1, Itgav, Itgb1, Itih5, Itm2a, Itm2c, Ivns1abp, Jtb, Kctd12, Lamp2,
Lamtor5, Lgals1, Lgals3bp, Lipe, Lpl, Lpp, Lrp1, Ltbp4, Lum, Ly6e, Ly6a, Lyz2, Mapkapk2, Marchf6, Matr3, Mcee, Mcrip1, Mfap5, Mfge8, Mgst1, Mgst3, Micos10, Mlycd, Morf4l1, Mpc2,
Mpp1, Mprip, Mrpl18, Mrpl27, Mrpl30, Mup3, Myh4, Myl1, Naca, Ndfip1, Ndufa3, Ndufa5, Ndufa7, Ndufs3, Ndufs6, Ndufv3, Nedd4, Nek7, Nfkb1, Nisch, Nnmt, Oat, Paip2, Pdcd4, Pdgfra,
Pdk4, Pepd, Pgm2, Pgrmc1, Gpi1, Plac8, Plekhb2, Plpp3, Pmpcb, Polr2m, Postn, Ppic, Ppp1cb, Prkar1a, Prnp, Prxl2a, Psma3, Psmb1, Psmd1, Psmd11, Ptp4a1, Ptp4a2, Pxmp2, Rab7, Rab9,
Rac1, Rarres2, Rasd1, Rbbp7, Rbp4, Reep5, Retn, Rnase4, Rnaset2a, Rnf145, Rnf181, Romo1, Rpl22l1, Rpl36, Rpl37a, Rps11, Rps15a, Rps17, Rps26, Rps27a, Rps27rt, Rps28, Rragc, Rsph3b, S100a11,
S100a13, Selenof, Selenot, Serpina3n, Sesn1, Sfxn1, Sgk1, Sh3bgrl, Sidt2, Slc12a2, Slc1a5, Slc25a20, Slc30a3, Slc3a2, Sncg, Spg21, Sprr1b, Sptbn1, Srp14, Srsf11, Srsf2, Stt3b, Sucla2, Suclg1, Sult1a1,
Sumo1, Sumo3, Sun2, Svil, Sypl1, Tax1bp1, Timm13, Tmem119, Tmem123, Tmem176b, Tmem205, Tmem43, Tmem59, Tmem70, Tmod3, Tmsb10, Tnxb, Tpgs2, Tpi1, Tprg1l, Trim27, Tsc22d1, Tsen34, Tspan4, Tyrobp,
Ube2r2, Ubl3, Ubl5, Ubr4, Ucp1, Ugt1a10, Uqcc1, Uqcr10, Uqcr11, Vkorc1, Vnn1, Vps29, Vps35, Wbp1, Wfdc21, Ypel3, Ywhag, Zcrb1, Zfand6, Zranb2, Zwint

Set: FGFR1 ACTIVEMUTANT MOUSE GSE3260 SAMPLE 1852
